# BRD-K66792149_-666_A375_6.0_h_11.1_um

Organism: Homo sapiens
Source: Harmonizome dataset LINCS L1000 CMAP Signatures of Differentially Expressed Genes for Small Molecules
Set type: small molecule perturbation
Association: gene-small molecule associations by differential expression of gene following small molecule perturbation
Measurement: gene expression by L1000 assay

Increased expression (33):
- MME (membrane metalloendopeptidase)
- JAG1 (jagged canonical Notch ligand 1)
- SLC16A6 (solute carrier family 16 member 6)
- CHIC2 (cysteine rich hydrophobic domain 2)
- GDF15 (growth differentiation factor 15)
- MYC (MYC proto-oncogene, bHLH transcription factor)
- MDK (midkine)
- ADRB2 (adrenoceptor beta 2)
- PLPP3 (phospholipid phosphatase 3)
- ARHGEF2 (Rho/Rac guanine nucleotide exchange factor 2)
- FHL2 (four and a half LIM domains 2)
- TRIB2 (tribbles pseudokinase 2)
- TP53 (tumor protein p53)
- KRT14 (keratin 14)
- MT1G (metallothionein 1G)
- MT1H (metallothionein 1H)
- IGFBP3 (insulin like growth factor binding protein 3)
- HMOX1 (heme oxygenase 1)
- ASNS (asparagine synthetase (glutamine-hydrolyzing))
- DDIT3 (DNA damage inducible transcript 3)
- ATF3 (activating transcription factor 3)
- PHLDA1 (pleckstrin homology like domain family A member 1)
- ANK2 (ankyrin 2)
- CD36 (CD36 molecule (CD36 blood group))
- PMAIP1 (phorbol-12-myristate-13-acetate-induced protein 1)
- SQSTM1 (sequestosome 1)
- PDGFA (platelet derived growth factor subunit A)
- CSTA (cystatin A)
- GEM (GTP binding protein overexpressed in skeletal muscle)
- MT1HL1 (metallothionein 1H like 1)
- PTN (pleiotrophin)
- GADD45A (growth arrest and DNA damage inducible alpha)
- TXNRD1 (thioredoxin reductase 1)

Decreased expression (18):
1060P11.3, AGT, AURKA, CCNF, GALNT2, HPGD, HSPA1A, KPNA2, MBP, NPR3, NUP62, SAC3D1, SLC26A2, SLC27A2, SLC4A4, SLPI, TBC1D16, TBC1D31
